Emery-Dreifuss muscular dystrophy, autosomal dominant form DOID-11726 mouse GSE8000 sample 676
Mus musculus, Enrichr library Disease Perturbations from GEO

Study: GSE8000
Set type: genes differentially expressed in disease samples or models against controls
Resource: http://www.ncbi.nlm.nih.gov/geo/

Up-regulated or higher (335):
Abca8a, Abracl, Acad11, Acadl, Ackr3, Acta2, Actr3, Adcy6, Amfr, Ankrd1, Antxr2, Aplnr, Apoe, Arl6ip5, Arpc2, Atp1a1, Atp1b1, Atp6v0c, Atp6v1g1, B2m, Bag3, BC023105, BC094435, Bdh1, Bgn,
Bnip3, Btg1, C1qc, C3, C78339, Cacna1c, Calm2, Cav1, Cavin2, Ccdc80, Ccn2, Ccni, Cd274, Cd74, Cdh2, Ciao2b, Cish, Clic4, Cnksr3, Col1a2, Col3a1, Comt, Cox17, Cox5a, Cox6c,
Cox7a2, Cpe, Crip1, Csde1, Ctnna1, Ctsl, Dbp, Dcn, Dek, Des, Dpt, Dynll2, Eef1a1, Eef1b2, Eef2, Efnb3, Egln1, Egln3, Ehd4, Eif1, Eif3c, Eif4g2, Emc2, Etfa, Etfb,
F13a1, Fabp4, Fau, Fgl2, Fh1, Fhl1, Fhod3, Fig4, Fitm1, Fkbp3, Fsd2, Fstl1, Fth1, Fus, Gbp10, Gbp2, Gbp6, Gdi2, Gja1, Glo1, Gm10268, Gm10269, Gm10335, Gm10709, Gm12191,
Gm12508, Gm13363, Gm13430, Gm16409, Gm2710, Gm3373, Gm5805, Gm6402, Gm6788, Gnai2, Got1, Gpc1, Gpi1, Gpx3, Grb14, Grn, Grsf1, Gsn, Gstm2, H1f2, H2-T23, H2bc13, Hint1, Hjv, Hk1,
Hmgb1, Hmgn2-ps1, Hnrnpk, Hspb7, Hspe1, Ifitm3, Igfbp4, Igtp, Iigp1, Inpp5a, Iqschfp, Irgm1, Irgm2, Itm2b, Ivns1abp, Kdg4, Kdr, Kiz, Kpna2, Lamp1, Lamp2, Lclat1, Ldb3, LHFP, LOC100044627,
LOC100048552, LOC100503055, LOC630855, Lpl, Lum, Ly6a, Lyz2, Malat1, Maob, Mdh2, Mgp, Mgst1, Mid1ip1, Morf4l1, Mov10l1, Mrfap1, Mtres1, Mtus2, Myh6, Myh7, Myl1, Myl4, Myl7, Myl9, Myot,
Ndufb3, Ndufb5, Ndufs2, Ndufv1, Neat1, Nedd4, Nfe2l1, Nipsnap2, Nmrk2, Nnt, Npm1, Nppa, Nrp1, Nudt4, Oaz1, Olfml2b, Pabpc4, Pam, Pbxip1, Pcbp1, Pcbp2, Pcolce, Pdcd5, Pdha1, Pebp1,
Pfn1, Phyh, Pink1, Pitpnc1, Pnp, Pnrc1, Rbp7, Postn, Ppp1ca, Pptc7, Prg4, Prkaca, Prkar1a, Prnp, Prpf19, Psmd12, Psme2, Ptgds, Ptpn11, Rab10, Rab7, Rasl11b, Rbm20, Rcan2, Rnase4,
Rnf128, Rpl10, Rpl12, Rpl13, Rpl13a, Rpl14-ps1, Rpl15, Rpl17, Rpl17-ps10, Rpl18, Rpl21, Rpl22l1, Rpl23, Rpl23a, Rpl26, Rpl27, Rpl27a, Rpl3, Rpl34, Rpl35, Rpl35a, Rpl39-ps1, Rpl41, Rpl8, Rpl9,
Rplp1, Rps10, Rps11, Rps16-ps2, Rps17, Rps18-ps6, Rps20, Rps21, Rps23, Rps24, Rps25, Rps26, Rps27a, Rps27rt, Rps28, Rps29, Rps3a1, Rps4x, Rps5, Rps7, Rps8, Rps9, Rpsa, Rrad, Ryr2,
S100a6, Cd36, Scarb2, Sdhc, Sec31a, Selenbp1, Selenop, Sem1, Serf2, Serinc1, Serpina3n, Serpine2, Serping1, Set, Sirt2, Skp1, Slc16a1, Slc25a3, Slc25a5, Slc2a4, Slc4a3, Slco3a1, Sln, Smpx, Snrk,
Snrpe, Snx17, Sod1, Sorbs1, Sord, Sox18, Srp14, Srsf5, Ssh2, Stat1, Tagln, Tcap, Tceal9, Me1, Tgtp1, Timmdc1, Tmed2, Tmem50a, Tmem65, Tmem87a, Tmod1, Tmsb4x, Tnnc1, Tnnt2, Tpt1,
Trim63, Tuba1a, Tuba1b, Uqcrc2, Vcp, Vim, Ybx1, Ybx3, Zfp106, Zfp36l1

Down-regulated or lower (265):
1200016E24RIK, 1700120C14Rik, 3000002C10Rik, 3930401B19Rik, 6720475J19Rik, Acadm, Acadvl, Acat1, Acot13, Acta1, Actb, Actc1, Actn2, Adprhl1, Ak1, Alas1, Alas2, Alpk3, Amacr, Ankrd23, Anxa5, Apip, Apoo, Aqp1, Arl3,
Arln, Asb5, Atp1a2, Atp5f1a, Atp5f1c, Atp5f1e, Atp5mc1, Atp5mf, Atp5mj, Atp5mk, Atp5pd, Atp5po, AY036118, Bsg, Calr, Casq2, Ccng1, Cd59a, Cebpb, Chchd1, Chchd10, Chchd2, Ckm, Clu, Cnih1,
Col4a1, Col4a2, Coq9, Cox4i1, Cox5b, Cox6b1, Cox7a1, Cox8b, Coxfa4, Creg1, Crip2, Cryab, Csrp3, Cst3, Scp2, Cyc1, Cyfip2, Ddit4, Decr1, Depp1, Dgat2, Dnaja1, Dnajb9, Doc2g, Drap1,
Dynlrb1, Ech1, Eci1, Eef1a2, Eno3, Etfdh, Fabp3, Fbp2, Fen1, Fmc1, Fndc5, Frmd5, Fuca2, Fxyd1, Gapdh, Gatd3a, Gcsh, Gdpd3, Ghitm, Gm10221, Gm16374, Gm3150, Gm4076, Gm8225, Gng5,
Gpihbp1, Grpel1, Gsto1, Hacd1, Hadh, Hadha, Hba-a2, Hbb-b1, Hibadh, Higd2a, Hopx, Hrc, Hsdl2, Hspa1b, Hspb1, Hspb6, Il15, Bri3, Ivd, Lgals1, LOC100505088, Lpin1, Lsm3, Lynx1, Macrod1,
Mb, Mcee, Mcfd2, Mgst3, Micos13, Mlf1, Mlip, Mpc1, Mrpl28, Mrpl42, Mrpl55, Mybpc3, Myl12a, Myl2, Myl3, Mylk3, Myom1, Myoz2, Myzap, Naa20, Naxe, Ndrg4, Ndufa11, Ndufa12, Ndufa13,
Ndufa3, Ndufa7, Ndufa9, Ndufb10, Ndufb2, Ndufb4c, Ndufb7, Ndufb8, Ndufc1, Ndufc2, Ndufs3, Ndufs5, Ndufs6, Ndufs8, Ndufv2, Ndufv3, Nfkbia, Nme2, Nop10, Npepl1, Nppb, Nr4a1, Nrn1, Park7, Parm1,
Pdhb, Pdk2, Pdk4, Pfkm, Pgam2, Pgk1, Picalm, Pigp, Pik3cd, Pkm, Plaat1, Plac9, Plbd1, Plet1os, Ppia, Ppif, Ppp1r14c, Ppp2r3a, Prdx3, Prdx5, Prune2, Prxl2b, Psmb5, Psmb7, Psmd6,
Psme4, Pttg1, Pxmp2, Tns1, Pygb, Pygm, Pyurf, Rabac1, Rangrf, Rbx1-ps, Rgcc, Rgs5, Rheb, Rhob, Rhoq, Rpgrip1, Rpl11, Rpl31-ps12, Rpl32, Rpl4, Rpl7a, Rplp0, Rps2, S100a1, S1pr1,
Saraf, Sdhb, Sdhd, Sgk1, Slc25a11, Smr2, Snhg6, Spryd7, Sucla2, Svil, Tcim, Tcl1b3, Tecr, Tff1, Timm10, Timm23, Tma7, Tmem126a, Tmem147, Tmem205, Tmem50b, Tnfrsf12a, Tnni3, Tob2, Tomm5,
Tpm4, Trim54, Tspan3, Twf2, Txlnb, Ubxn2a, Uqcc2, Uqcc6, Uqcr10, Uqcr11, Uqcrc1, Uqcrfs1, Uqcrq, Usp5, Yipf7
